# BRD-K12040459_AT7867_A549_24_h_3.33_um

Organism: Homo sapiens
Source: Harmonizome dataset LINCS L1000 CMAP Signatures of Differentially Expressed Genes for Small Molecules
Set type: small molecule perturbation
Association: gene-small molecule associations by differential expression of gene following small molecule perturbation
Measurement: gene expression by L1000 assay

Increased expression (13):
- ALOX5AP (arachidonate 5-lipoxygenase activating protein)
- ARID5B (AT-rich interaction domain 5B)
- CD24 (CD24 molecule)
- CHST2 (carbohydrate sulfotransferase 2)
- FGR (FGR proto-oncogene, Src family tyrosine kinase)
- GPC4 (glypican 4)
- GSTT1 (glutathione S-transferase theta 1)
- LTF (lactotransferrin)
- NRIP1 (nuclear receptor interacting protein 1)
- NTS (neurotensin)
- PLPP3 (phospholipid phosphatase 3)
- SLC11A2 (solute carrier family 11 member 2)
- TXNIP (thioredoxin interacting protein)

Decreased expression (9):
- CADM1 (cell adhesion molecule 1)
- DKK3 (dickkopf Wnt signaling pathway inhibitor 3)
- FABP1 (fatty acid binding protein 1)
- GADD45B (growth arrest and DNA damage inducible beta)
- LRRC17 (leucine rich repeat containing 17)
- PDGFC (platelet derived growth factor C)
- SERPINE1 (serpin family E member 1)
- SLC1A4 (solute carrier family 1 member 4)
- WT1 (WT1 transcription factor)
